DONSON
Homo sapiens, CM4AI KOLF21J CRISPRi Gene Perturbation Atlas, Harmonizome

Up-regulated genes (357):
AKAP7, PIGB, SLCO4C1, XKR5, TFAP4, VCX3B, SBNO2, PCDHB3, GSDMD, INMT, SNX15, CXXC4, CERS4, COL4A4, SLC35C1, ZNF71, BCS1L, MVD, INHBC, BBS7, BBS2, TMOD1, APOM, GH2, MMP11,
TBC1D12, ZNF772, FBXO4, NUP93, WFDC1, AGAP5, DNAH7, SOAT2, ZNF250, ZZZ3, TYRO3, LRRC39, ARRDC1, TACR1, IKBKG, ZNF285, SUN2, PALM, DUSP10, CEACAM1, KASH5, LIPT2, BSG, CNTNAP2, KLHL7,
SEZ6, KCTD19, SORCS2, TRIM65, PDE4C, CD40, ZNF157, ZMYND12, DUSP2, CLBA1, SPMIP2, ASPN, RAB4B, WDR25, BARX1, CCNDBP1, PITX3, TEX9, ELN, ECEL1, LDB3, MX2, TADA2B, SCIMP, RUMY4,
RERGL, OXT, ZBED3, ZFTA, TBC1D10A, MCF2L, PLEKHB1, UAP1L1, C19orf73, PAQR7, PABPC1L2B, GPATCH11, CLN5, SCTR, SMIM38, ANKMY2, MEF2B, C19orf44, RIBC2, ADRA2B, AMER1, PCDH15, AFG2B, PCSK9, TRAF3IP3,
GPR135, CNTN3, CD72, SLC16A3, GPR155, TMEM132A, BRD3OS, SERHL2, TTYH2, GFRA3, CXCL13, MEP1B, TNS1, TLR5, EXOSC4, WHAMM, CCDC81, HPS6, VSTM4, SMC1A, GPR157, PARP15, JADE3, CSDC2, INO80B,
SPATC1L, TERF2, ISLR2, GPR3, DRC1, PEX11G, PCSK1, BAG5, TIGD6, ARHGEF15, MED12, SPATA2L, RAI1, GCLC, CSRNP2, CCDC160, PLCZ1, MMP28, PICK1, LINGO3, BORCS8, PCDHA4, MUC4, LRRC19, BTF3L4,
AGBL1, C1orf94, SPHK1, NPIPA2, VCX, ZNF256, FBXO32, CSF1, ESR1, CNIH2, SGMS2, TFR2, CDHR2, MRPL58, SACK1G, PEAK3, FYB2, PKP3, NPIPB7, EVI5L, IQCE, TARS1, NGFR, STOX1, DOP1B,
IL17RB, PIGO, NBPF19, ESX1, FBXW5, SPDYE21, TRPM1, DOCK10, SPMIP1, IL1A, FREM1, SLC4A11, ZNF304, ZNF493, RENBP, TCAP, ALDH7A1, JMJD4, RASGRP1, TMEM200C, FMNL1, GADD45G, SLC11A1, GCC1, KIFC2,
HSD17B2, KCNK13, TBX10, MRPS17, LIN37, ART1, ZNF527, NOS1, RFT1, UCMA, MDH1B, SLC5A11, DENND2D, GCNT1, SKIDA1, ZNHIT2, APOBEC3D, PWWP3A, NSMF, TEX14, ST3GAL5, ACTMAP, GIP, KIF12, LIAT1,
C2orf81, MISFA, ERV3-1-ZNF117, GPSM1, DDX28, TWIST2, APBB1, CHRM2, PTPRE, CASKIN2, TSC22D3, MATN4, JKAMP, CACNA1F, PIGH, CFAP70, GEM, GMNC, PITPNM3, PYDC1, BAK1, ZNF449, RAB24, BOK, IVNS1ABP,
ADAP2, BTBD17, SPATS1, GAL3ST4, CLCN4, DTNBP1, CYB561D2, GPRIN1, CNTNAP1, PBLD, ETNK2, MAP4K1, FASTKD3, GORASP1, FRMPD3, RET, NDOR1, PDE4DIP, PHOSPHO1, GLDN, TLE2, NFKB2, LRCH4, EEF2K, DUOX1,
IGF1, SIGLEC15, TMEM150B, EFNA1, GOLGA6L10, HLA-E, UBXN11, LIN52, RIT2, CCL28, HPSE2, FOXO3B, POMT1, MCAT, ARL14EPL, WDR81, SLC8A2, KLHDC2, PROSER2, OTOG, CTSO, GCNT3, REC114, EIF2B2, TRPV1,
FRMPD4, EXPH5, ICAM1, SPDYE17, PNLDC1, GPHRA, JUN, LAT2, GHR, CFAP54, GOLGA8H, FBXO33, TIPE1, SLC10A3, LCMT2, MATN1, NTNG2, PROCR, UPK2, MAPK12, MAST3, CYTL1, TIGD5, JAK2, RCSD1,
CFAP45, ABHD14B, CNTRL, ITPRIP, TMPRSS11D, SCYL2, MED8, MARCHF11, SLC26A5, MYRFL, MGAT2, GOLT1A, ZNF182, OXNAD1, P4HA3, TM4SF1, PRKAR2A, MYOZ1, ASCL2, IFI16, TMEM198, MGST3, SCN1A, FNDC4, SMIM1,
TBC1D8B, SLC67A1, SLC1A6, IRAK3, CRTC2, EFHB, GRIN3B
